Gene list: BRD-K70511574_sunitinib_PC3_24_h_0.04_um
Species: Homo sapiens
Database: Harmonizome dataset LINCS L1000 CMAP Signatures of Differentially Expressed Genes for Small Molecules
Set type: small molecule perturbation
Association: gene-small molecule associations by differential expression of gene following small molecule perturbation
Measurement: gene expression by L1000 assay

Increased expression (20):
1060P11.3, HSPD1, DLK1, H2BC12L, PFKP, GRWD1, LDLR, MCTP1, MAF, MAGEA6, DAAM1, LXN, SMAD3, H2BC12, FKBP5, BZW2, XIST, UAP1, SERPINE1, PCM1

Decreased expression (23):
TRIM22, MDK, EXOSC4, SULF1, ENO2, FRY, SCGB2A1, WFDC2, ARMCX6, FBLN1, AKR1C1, ASRGL1, SFTPB, LGALS1, PTGIS, WNT5A, WDR7, BEX3, SEL1L3, LGALS3, HBB, RPS5, AKR1C2
